Silenced gene: MGAT5B
Species: Homo sapiens
Database: CM4AI KOLF21J CRISPRi Gene Perturbation Atlas, Harmonizome

Up-regulated genes (304):
CSAG3, SPNS3, LRRTM2, IL19, TBX15, NHSL1, DONSON, CSTA, CD70, TPPP, C19orf38, TSEN15, ZP2, INSL6, KLK6, CARD18, YIPF7, PXT1, MAGEA2, MEX3A, AMH, GSTA2, SCN2A, EGFL6, CES4A,
PNLDC1, FSHR, DDX17, PDCD1, TDRD3, LEPR, SLFN13, BLK, AGAP2, H2AC1, PRTN3, DNAAF11, HHATL, KLHDC1, SMYD1, OTOP2, RRAD, ARHGEF37, RECQL5, SIM1, DPYD, SGCG, HCRTR2, SLC6A13, NPIPB8,
HLA-DQB1, SELL, PIK3C2B, PRDX5, GABRP, NAA11, TEX13B, KLF1, VAV1, FMR1NB, AVPR1B, EDAR, PALMD, FOXB2, IQGAP2, FAM13B, CLEC4C, NLRP3, FLRT3, CNTF, TAS2R46, HP, STEAP4, TFAP2E, ALS2,
ZNF98, CNTN6, DNAJC22, CTCFL, TDRD10, PSMB10, SLC23A3, GPR146, FAIM2, CNTNAP4, TRIM73, SMIM31, MSGN1, MAMDC4, NLRP7, EBLN2, EVPLL, NEUROD2, CLDN2, C10orf67, RCSD1, OR6F1, CPED1, IBSP, TMEM72,
CD34, LRRN4, CSRP3, SLC6A7, PPM1B, EYA2, INSRR, TXNDC8, MYH15, APOL4, ITGA8, SLC5A1, TNRC6A, ATP2B1, TMEM71, C17orf113, PABPC1L2B, GSTM3, PECAM1, OR5V1, CEBPA, EDC4, TNFRSF13C, CPHXL, OTOA,
TRIM77, ZNF426, CD48, SPEM1, NQO1, PASD1, C19orf67, SLC10A6, SPACA5, TMEM41B, OR52N1, SETDB2, TMEM132D, NANOGNB, KCNK10, ELOA2, CDH7, TMC8, GPBAR1, MRPL52, WNK4, GBA3, SMLR1, POTEE, S100G,
CLEC18B, SPACA7, IGFL3, SPOCK2, C3orf22, STRA8, TLR3, SARS1, FOXL1, CYP2A13, MRPL37, BRDT, SCNN1D, SPINT3, BCO2, EPPIN, GPR75, ZNF365, C11orf96, IGSF22, IP6K3, PNLIPRP1, C11orf87, PROX1, WDR91,
ACVR1, PRR4, RAB18, DOK3, PEAK3, WNT7A, CENPI, QRFP, BRD10, PYHIN1, EPO, NTSR2, EFCAB3, CACNA1H, PCDHGA3, UPK1B, TMPRSS6, FGFBP2, LOC122526780, FERRY3, POU2AF3, TRIM5, GML, CCNO, FGF10,
EPB42, TSPAN19, EIPR1, LURAP1L, TMPRSS11D, ERC1, OR2A1, TMEM190, LAMB4, ASXL2, MS4A10, OR5H2, NRGN, HSF2, MRPS30, IKBKB, AMOTL1, PROKR1, GJD4, CACNB4, OR56A4, STX11, VWC2L, PFKFB4, NRN1,
CCDC9B, BRICD5, CNTN3, DAD1, ATL2, FRK, PRICKLE4, SAXO3, CD5, HAPLN2, NR4A3, C9orf57, OCM, RTL4, SCNN1G, TBX20, ARGFX, CCN5, ZNF99, DDX43, PLEKHG7, POF1B, TTL, CALM1, TBPL2,
DOK7, SPINK13, APAF1, RNASE9, SPEGNB, SEMA3G, ASB5, KRT3, KCNMB1, DMTN, LY6S, CTSF, H2BC3, ARMCX5-GPRASP2, XRCC5, OR9H1, ZNF324, MPP4, PIBF1, LOC112694756, DUSP26, METRNL, MDFIC2, ZNF835, ALDH3A1,
ENTPD3, RNF181, CBX8, ARHGAP22, FSIP1, PITX2, DDX23, ZNF726, SIGLEC15, KCNH2, GBP3, ANAPC2, EFCAB12, NCKAP1L, PRKCI, RANBP3L, EEF1AKMT4, S100A2, ISL2, PIP, OR51I2, HAS1, DNAJC19, GBP2, PPP1R3C,
SCGN, PPP1R3A, MDFIC, PLAAT2
